# CPC014 SKB 24H-ei-273-10.0

Organism: Homo sapiens
Source: Enrichr library LINCS L1000 Chem Pert
Set type: genes differentially expressed after treatment with a drug or compound
Resource: https://clue.io/

Up-regulated or higher (22):
ACHE, ASIP, BCLAF1, CD47, CD86, CDC40, CNDP2, CRELD2, CRK, CROCC, GLO1, GPRASP3, HIF1A, KNG1, NR0B1, NTRK2, RAB11FIP2, RAD54L2, ST6GALNAC2, SYK, TAPT1, ZBTB35

Down-regulated or lower (56):
CD81, SMARCA4, APEH, ITGA8, NR3C1, HUNK, NOX1, TAX1BP1, PCLAF, ATP2B1, HUS1, KCNA2, APMAP, NPM1, TAF6, CNOT6, EIF5A, TBC1D13, KCNA10, CRIPT, NPM3, CMAS, TCF3, TMEM230, ARHGEF3,
CD55, COPE, CDC14B, IPO7, SLC35A1, EIF4B, AAK1, NRIP3, HTR3A, CACNB1, METRN, CASP1, TP53BP2, HLA-DRA, TMEM132A, EAF2, CREB1, ALMS1, OR10J1, DNTTIP2, FBXL6, ARHGAP33, CDC14A, ASAP3, CLEC7A,
ENPP1, MTCL1, ADCY9, KRT31, BAZ2A, ANK2
